CRCGN015_MCF10A.WT.HP_24H:B24
Homo sapiens, Harmonizome dataset Carcinogenome Chemical Perturbation Carcinogenicity Signatures

5-(4-{2-[methyl(2-pyridinyl)amino]ethoxy}benzyl)-1,3-thiazolidine-2,4-dione 11.65 um perturbation at 24 h in MCF10A.WT.HP (Carcinogenome)

Set type: small molecule perturbation
Association: gene-small molecule perturbation associations by differential expression of gene following small molecule perturbation
Measurement: gene expression by L1000 assay

Increased expression (16):
SNAP25, NR1H2, PDIA5, GNA15, PYCR1, POLG2, STMN2, CHEK1, TBXA2R, BLMH, RBFOX1, ELP5, PHYHIP, VSNL1, YWHAH, COQ8A

Decreased expression (16):
SLC5A6, HMG20B, PIK3C2B, HSPA8, ALDOC, HOXA5, SGK1, FBXO21, TMEM50A, ARID4B, OPRPN, CANT1, MSN, BHLHE41, LYPD1, ATP11B
